Organism: Homo sapiens
Source: Enrichr library L1000 Kinase and GPCR Perturbations
Set type: genes differentially expressed after knockdown, knockout, mutation or overexpression of the named gene
Resource: https://clue.io/

Up-regulated or higher (300):
ABCC8, ABT1, ADAM2, ADARB2, AFAP1, AFG2B, AGPS, AIRE, ALX4, ANGEL1, ANGPT4, ANKH, APOL5, ARHGDIG, ARHGEF26, ARNT, ASB4, ASF1A, ASIC3, ASIP, ATP11A, AXIN1, BFSP1, BMP10, BNIP1,
BRAF, BRSK2, BTNL3, BTRC, C1orf159, C5AR2, CA5BP1, CACNA1B, CAMSAP1, CASS4, CC2D2B, CCDC51, CCDC59, CCDC93, CD33, CEACAM1, CEP104, CEP97, CETN1, CHML, CHRND, CHRNG, CILK1, CNTN2, COL4A3,
COL4A4, COPS2, COQ8B, CPA4, CPN1, CRBN, CREB5, CRYBA2, CRYGD, CST8, CTNNA3, CTRL, CYP2U1, DALRD3, DCAF4, DCAKD, DDX28, DDX51, DDX54, DHODH, DHX34, DLEC1, DMWD, DNASE2B, DPF1,
DTNB, DUS2, EDC4, EFNA2, EFR3B, EHMT1, EIF3F, ELSPBP1, EPB41L4B, EPX, ERICH1, EXOSC2, FAM120C, FAM215A, FDFT1, FGF8, FGFR4, FLJ20712, FNTB, FOXD3, FOXL1, FST, GABRB2, GARNL3, GFOD1,
GLRA1, GLRA2, GNL2, GOLGA6A, GP6, GPR135, GPR25, GPR85, GPRC5D, GRIN2C, GRM5, GSC2, GTF3C4, GTPBP1, HES2, HLA-DMA, HLA-DOA, HLA-DRB6, HRH4, HSBP1, HTR7P1, ICA1, IGHA1, IL1RAPL2, IL33R,
ING2, INPP5E, KATNB1, KCNA4, KCNH1, KCNJ4, KDM4A, KIAA1654, KIF20A, KIR2DL1, KPNA2, KRT19P2, LAMA1, LDHAL6B, LGALS13, LGALS3BP, LINC00115, LINC01565, LMTK1, LOC100130331, LOC100130741, LOC145678, LOC440792, LPAL2, LPCAT1,
LRIT1, LRRC3, LUZP2, LUZP4, MAGEB4, MAP3K9, MAPK13, MAPK4, MBL1P, MC3R, MC5R, MCF2L-AS1, MIA2, MLLT10, MLXIP, MPIG6B, MSH6, MTHFD2, MTMR10, MTMR8, MTPAP, MUC7, MUSK, MYEF2, MYT1,
N4BP2L2-IT2, NCR1, NDOR1, NDST1, NECTIN1, NEURL1, NOCT, NOP16, NOX3, NPIPB3, NPPB, NR6A1, NRG2, NSD1, NUP188, NYX, OAZ3, OPRM1, OR1D2, OR7E19P, OTOF, OTUD7B, PARD6B, PAX7, PCDHA10,
PCDHGA11, PDE1C, PHAF1, PIK3R4, PKP1, PLA2R1, PLCB2, PNO1, POLR3B, POU2F2, POU3F3, POU4F3, PPCDC, PPIL2, PRDM13, PREX2, PRKN, PSG2, PSG3, PSMA6, RAB4A, RAD51, RAD52, RALGPS1, RAP1GAP,
RAPSN, RBM19, RBMS3, RBMXL2, REST, RFX1, RHEB, RPAP1, RPL24, RPL37, RPL7, RPL7A, RPLP2, RPS14, RPS2, RPS27A, RRN3P1, SARDH, SBNO1, SEPHS1, SLC18A1, SLC1A2, SLC22A11, SLC24A2, SLC25A30,
SLC30A3, SLC7A2, SMAD9, SMO, SMR3A, SNRPC, SP110, SPAST, SPINT1, SPRING1, SPRYD7, SRPK3, ST3GAL5, STRN, TAS2R14, TAS2R7, TBX2, TCOF1, TEX13A, TMLHE, TOMM70, TROAP, TSC22D2, TUBA8, UBAP1,
UBAP2L, UBE2D2, UBE2I, UNC5C, USP5, UTY, WASF3, WDR18, WDR33, WDR59, WDTC1, WNT6, ZIM2, ZMYM5, ZNF142, ZNF155, ZNF223, ZNF280B, ZNF282, ZNF391, ZNF446, ZNF468, ZNF749, ZNRF4, ZSCAN5A

Down-regulated or lower (300):
ACTR2 MAPK11 ZBP1 H3C12 SMG7 CEP57 BCAP29 GALNT8 RLBP1 SZT2 PCK2 CC2D1A ZNF335 DRC11 RAI1 PPP3CB PRR3 PIWIL2 STRA6 FLJ13224 KRIT1 BAZ2A SULT4A1 ERCC1 SGPL1
IL18BP TAF1 UPK1A SMG6 TRPC7 NME6 MR1 COL19A1 CA6 DNM1 CRK PLD2 SH3GLB1 PLPBP CNOT6 SYPL1 B4GALNT1 MGC2889 ARMC8 EXOG GNAI3 KLHDC10 KIAA0319 NIN AQP7
OXLD1 SPTBN4 CD180 SCNN1G NLRP1 MTF2 CRYBA4 PHTF1 ARHGEF15 ZFTRAF1 POLR2I ITGB1BP1 LRP10 PDE6C LLPH UNC45A ARFGEF1 NR2E3 DLD TEDAR CHRNA6 TIA1 VPS45 MMP14 PCDHGC3
RPS3 WNT8B KRTAP5-9 AMOT LOC100093698 NDST2 TMEM8B MYRF HTR6 SMIM2 POU2F3 GNAT1 PGPEP1 TMEM212 TNS2 ADAM22 KPLCE TMEM143 ZIC4 NOP56 RND1 HIF1AN FBXL18 THOP1 RUSC1
MGAT3 C3orf36 IFNA10 OR2J2 TEX13B COQ8A RAB40A ROBO4 OR3A1 PSMD2 TRIM17 RPL27A MRE11 EXOSC1 MED9 CD47 PRR14L FRMPD4 CRYBB2P1 ATP6V0A2 PCYT1B IARS2 C13ORF41 RRH LOC100127886
SPAG16 FAM168B LOC730227 TBR1 KLK14 HSPA12A DLG4 PRKACG DVL3 DOP1A PBOV1 CCDC33 LIMK2 PRKCB SGF29 DAD1 RPP14 RGSL1 CCDC82 CCT8L2 NDUFAF5 H4C1 BAD CIITA EPO
SSBP2 GPR4 BRCA1 PTBP1 SKIC3 PPBPP2 RPS6KA6 RPL10 RREB1 PRDM5 FOXJ2 SULT1C2 NME3 TBC1D2B FBXO24 LOC100127972 SEMA3G SCIN TSC22D3 PFDN1 KCNH6 VILL F2RL2 CDK16 ZNF467
USP8 USP9X ARR3 PPY2P ACAT2 NR2F6 KDM4C SMC1A ADGRD2 TRPC1 SGSM2 OCEL1 JMJD7 MRPS16 GNGT1 FER1L4 NT5DC3 TRAM2 JPH2 TNS4 FAAH SHCBP1L KRT84 ZNF688 GNMT
FABP5 SLC19A4P ZGPAT FGF23 SPIN2A EZH2 LDHB ZNF574 POU6F2 SEC31B TTLL3 PHLDB1 FUZ NEK1 ZBTB7A MDFI DR1 TMEM209 SP3P MON2 TNFRSF10B SLC25A12 CNDP2 ITFG2 POU6F1
H4C6 TGFB1 CDC42SE1 KCNV1 FBXO40 ADAMTS6 PTPN1 MAP3K12 BABAM1 FYCO1 ARSF NT5DC2 MRPL20 CLK2 MDM4 EWSR1 RPL17 IRF2BP1 ATAD2B ATOSB ELOVL6 HOXD9 DCUN1D2 SLC67A2 PPIA
NFKB2 ANKLE2 CPNE3 LAMB4 MIP TUBG2 ACADM KCNE1 CATSPERG HPS1 JMJD6 CACNG5 FUT8 OR1F2P TERF2IP PHKA1 VPS33A CUL5 CHD8 BTBD8 RTCA SMIM7 ME3 OR10C1 ZNF507
AP4E1 ZNF675 ZNF79 MAP2K7 TAS2R13 ZNF221 PICK1 SLC39A1 PTPN9 OCLM HUWE1 CABP5 TASL ADAMTSL2 MSC DNMT1 H2AC15 FAM182B TBC1D29P FAM76A AIPL1 ANP32CP PGK2 RTEL1 RNF31

Gene set: PRKCE knockdown 96h PC3
